Placenta Cruzi Infected Mothers GSE107376 1
Homo sapiens, Enrichr library RNAseq Automatic GEO Signatures Human

Study: GSE107376
Set type: genes differentially expressed between conditions of a GEO RNA-seq study

Up-regulated or higher (250):
AAMP, ABCA12, ABCB1, ABHD16A, ACADS, ACP2, ACVRL1, ADCK2, AGPAT5, ALDH8A1, ALDH9A1, ANAPC11, ANGPT2, ANKRD65, ANO2, AP2A1, AP2S1, ARL4A, ARL6IP4, ARSD, ATAD3B, ATP5PD, ATP6AP2, ATP6V0D1, AURKAIP1,
B3GAT3, B4GALT3, BACC1, BAD, BCKDHA, BCL7B, BLOC1S1, BSG, C18orf32, C1orf122, C1QTNF1, C6orf47, CALR, CD2BP2, CD320, CDK2AP2, CDKN1A, CENPB, CFL1, CHCHD2, CHID1, CITED4, CLDN7, CLEC1A, CLSTN3,
CNTN1, COMMD8, COMT, COPE, COPS7A, CORO1B, COX6C, COX7A2, COX8A, CPS1, CRACD, CREG1, CRIP2, CST3, CTB-159G17.4, CTSA, CTSB, CTSD, CYB561D2, DDRGK1, DDX54, DEDD2, DLGAP1, DNASE2, DOHH,
DRAP1, DUOX1, EBF2, EHD3, EIF3G, EIF3I, ELOVL1, EMC10, EML2, ENDOD1, ESRRA, EVA1B, FAAH, FAM107A, FAR2, FAU, FBXO8, FGFR3, FICD, FIS1, GABARAP, GABRB3, GADD45G, GALE, GBGT1,
GET3, GLA, GLMP, GLUL, GNB2, GPAA1, GPR108, GPR137, GSTP1, HAX1, HEXA, HMG20B, HPS6, ID1, IL36RN, INSL4, INTS5, IP6K3, IRF2BP1, IVNS1ABP, KBTBD11-OT1, KCNK5, KISS1, KLHDC3, LAMB2,
LMAN2, LRP10, LRPAP1, LYPD3, MAGEA8, MAGEA9, MARCKSL1, MCRS1, MDH2, MIF, MLST8, MRPL49, MRPL54, MRPS24, MYDGF, MYL12A, NAGLU, NCEH1, NDUFA11, NDUFA13, NDUFAF3, NDUFB10, NDUFC2, NDUFS6, NECAP1,
NEU1, NHERF1, NIBAN2, NR1H2, NR2F6, NRSN1, NUCB1, OAZ1, OPN3, OR6W1P, OS9, OSTC, OTUB2, P4HB, PAEP, PERP, PGAM1, PGAP6, PIGQ, PIGT, PLD3, PLIN3, POP7, PPEF2, PQBP1,
PSMA2, PSMC4, PTGES2, PUF60, RAB1B, RAB37, RABAC1, RABGGTA, RBM42, REEP4, REN, RHOV, RIMBP3C, RNASEK, ROMO1, RP11-65B7.2, RPP25L, RUSF1, RUVBL2, S100A9, SCAMP3, SCAND1, SEC11C, SEMA3F, SHMT2,
SLC10A3, SLC25A1, SLC25A11, SLC25A4, SLC27A4, SLC39A1, SLC4A4, SLC6A15, SMIM29, SMPD1, SNRPB, SNX17, SOCS2, SPCS1, SPNS1, SSR2, TEX264, TIMM22, TMED1, TMEM132A, TMEM141, TMEM187, TNFRSF12A, TNFRSF1B, TP53I13,
TRAPPC4, TRAPPC6A, TREM1, TREML3P, TRIR, TRMT112, TSSC4, TUFM, TWSG1, TXNDC5, UBXN1, UQCRC1, USP5, VPS18, VPS51, VWA1, WNT5A, YIF1A, YIPF2, YIPF3, ZBTB7B, ZDHHC12, ZMAT5, ZNF574, ZNF593

Down-regulated or lower (250):
CEP128, MORF4L1P1, NBPF14, FAM217A, POTEF, STX16, CTD-2583A14.11, MT-ND2, LRRC37B, ZNF808, STON1, RAD52, AP000347.4, AC007192.4, RP11-488L18.4, AADAC, PLGLB2, RPL7P49, CHAD, PLEKHG4B, FN1, HAPLN3, AC000089.3, HTT, SLITRK2,
SMARCC2, PMS2P3, EVI2B, DOCK10, RP1-37M3.8, SKINT1L, FAR2P4, RP11-496H1.1, BHLHE40, AC006978.6, ASXL1, HCAR2, CXCL8, CFAP58, P2RY8, RP11-574F21.3, CH17-64J14.4, MT-ATP6, CCAR1, SERPING1, SYT17, RP11-391L3.5, TAC3, RP11-767N6.2, TPM3P9,
MYO1G, MCM3AP, BRD8, DLEU1, FAM157A, HRNR, AGAP5, TRIM66, ZNF107, CCNK, LINC01347, CTD-2331H12.8, NBPF19, CALM2P2, CYP46A1, RP11-16E23.4, EEF1A1P3, GAPDHP39, NPNT, OR2A42, ANKRD23, RP11-155G14.5, MICAL2, PLEKHA2, GPRASP1,
ANO9, FAR2P1, MFSD1P1, MICAL3, MTATP6P1, C17orf78, FGR, SDHAP2, ELF4, RP11-635N19.2, NANOGP4, RABL2A, ZNF814, GPRIN3, RBM17P4, RGPD1, RP11-313J2.1, NBPF12, RGS1, SAFB, DYNC2I1, CDC16, TAMM41, APBB1IP, FUS,
HBB, TNRC6A, ATF7, PROCA1, RP11-216N14.7, IL15, OSM, TNFSF4, HLA-G, MAP2K5, FSTL4, FAM153A, HNRNPH1P1, KCNMA1, GSAP, CCDC144NL, TAF3, AP000295.9, AC007899.3, KANSL1, GBP5, XXBAC-B562F10.11, RP11-162G10.1, RRN3P2, POTEC,
CCDC80, PRG2, ZNF721, NBPF1, CD22, PHKA2, RP11-927P21.5, HYAL6P, RHPN2, LANCL3, RP11-849H4.2, ZNF66, SP100, HIC1, RPL17-C18orf32, CTC-339O9.2, WDR59, SCAND2P, ERICH1, RP1-168P16.3, PLD5, DAW1, ATP6V1C2, CCNYL2, ABCA8,
STAG3L3, USP48, CD69, SRRM1, SDHAP1, PELI2, CSPP1, FDPSP7, SLC17A8, GPR135, DOCK5, GUSBP9, DIS3L2, AC024937.6, PLEKHM3, RP11-274B21.1, CCT8P1, RP13-104F24.3, HLA-DRB5, DPRXP4, AC015922.5, CHD3, SRCAP, NAIP, PCGF3,
QRSL1P1, ATP11C, PABIR2, POTED, SPEN, RP3-525L6.2, PCDHGA10, OR13K1P, DNHD1, RP11-667K14.8, EIF5P1, ZNF257, ITGAX, YBX1P6, FAR2P2, NSUN5P2, FAM193A, CH17-472G23.4, PHF21A, TRIP4, DNM1P46, RP11-201O14.1, NBPF20, NBPF9, CLK4,
MOBP, PJVK, PDCL3P4, DCAF13P3, POM121, NBPF10, NPIPB5, AOPEP, SHOC1, RP13-104F24.1, SGTB, R3HDM2, RBAK, BDNF, NPIPB15, TAF15, FOSL2, FAT2, VSTM2A, GUSBP2, SERPINE2, MVB12B, LRRK1, CELF4, CXCL10,
CORO2A, LOC102724594, SRSF5, RP11-423F24.3, POTEI, ZNF841, PCNT, COL11A1, HNRNPD, SRRM2, CXCR6, CRAMP1, RP11-74C1.2, CTSE, RTN1, ARID4A, FMNL2, RP11-8L18.2, GREB1L, SLC12A8, EP400, POTEE, PTCH2, RP11-762I7.5, SUGCT
